Set: Dic Q10 P10 Therapy-Related GSE118476 1
Species: Homo sapiens
Database: Enrichr library RNAseq Automatic GEO Signatures Human
Study: GSE118476
Set type: genes differentially expressed between conditions of a GEO RNA-seq study

Up-regulated or higher (250):
HERC2, LMAN1, CAVIN2, MLLT1, EEF1A1P5, ATP2B4, NUCKS1, CCND2, ZMAT3, KCTD20, SGMS1, CXCL14, GBP4, TIMP3, TRANK1, CDC73, RP11-38O23.4, SSR1, ARL6IP1, GOLPH3, TCEA1, HNRNPF, GOLGA3, RNF187, LIN7C,
XBP1, LMO2, EPRS1, SERBP1, RALBP1, TOMM20, ARF3, MEIS2, DUT, IARS2, ZNG1C, TRIM28, CSDE1, FLNA, TRAM1, GNS, DCAF7, WASF2, SHISA5, RPL7, ATL3, COX15, PAK2, GALNT2, F13A1,
H3P6, AHCYL1, ATP1A1, RPS23, CRACD, ITM2C, CCT3, LMNB2, RALB, PTGER3, PYCR2, JTB, MTRNR2L10, FOXK1, UHMK1, CREG1, NELFB, SLC1A5, RPSAP48, TNFSF4, HADHA, H4C2, SEPTIN11, EEF2, NCOA7,
CHRM3, S100A4, CDC42BPA, EIF2S2, CLIC1, ILRUN, DNAJC3, FADS2, F8A2, MTR, TWSG1, LMNB1, HNRNPA0, CTBP1, SH3GLB1, RAB11A, TMBIM6, TYMS, SDE2, TIE1, BMP2K, IDH2, KIF2A, SINHCAFP3, CERS2,
SPARC, CANX, CHTF8, ATP5F1A, PRRC1, MYB, ARL6IP5, ELANE, TSN, STT3A, CD38, SNAP23, RGS18, FASN, PTBP3, LIMS1, AP2B1, CTB-63M22.1, PLLP, ACTG1, RAD23B, XAF1, CTNNA1, KMT2A, LRP1,
RP11-110J1.2, ERAP2, GDI2, RPL3, SELP, DEPTOR, STARD7, ST13, ARHGAP11A, RNF168, TAGLN2, ITGA4, MTDH, LTBP1, TBC1D5, DENR, SUPT16H, ZNF75A, PSMD4, RNF213, LARP1, KIT, SAP30, RPS26P47, SPTLC2,
APOL6, HMGA1, LAMP2, CD9, F2R, PHACTR2, RHOA, AP1B1, LTAP1, UBBP4, EID1, PPP3R1, TXNDC5, EIF4B, SEC61A1, FSCN1, PSMD2, XRCC6, H2AZ1, LRPPRC, MOB1A, CRIM1, GATA2, H3-3A, RP11-452N17.1,
TLN1, ANP32E, GCN1, DYNC1H1, RAB14, GUCY1B1, MYC, GMFB, SQOR, AHNAK, SLC40A1, MTPN, ITGB3, ACLY, CPT1A, PLAC8, PARP1, TUFM, SLC39A3, MIB1, CKB, PRKDC, LIPA, MGLL, PRKACB,
B2M, NPM1, CCNG1, CTSS, PTGS1, DNMT3A, SRP72, TNFSF13B, ACTR2, ALDH1A1, TPSAB1, H2AC19, ABCC4, LRBA, LDHB, PKNOX2, YWHAZ, ARHGAP6, KIFAP3, H4C14, SPCS2, SLFN11, PDZD8, TGFBRAP1, DYNLL2,
TPR, HMGCR, SOX4, SLC39A8, CBX5, SIAE, CALR, TM4SF1, NUP210, CENPF, GANAB, ADAM10, PEAR1, BMI1, RO60, RPS26P15, HDGF, GPX1, PCBP1, CALM3, FADS1, ALDH18A1, NBAS, ZFHX3, RPSAP14

Down-regulated or lower (250):
HNRNPA1L2, ABCB4, CFAP74, HNRNPA1P68, MYBPC3, GPC2, C5orf58, DCST2, RLIMP1, TTC39A, MYRF, KCNA7, ITGA10, TEN1-CDK3, QRSL1P3, CBY1, UBE2FP1, PHKG1, SURF2, FILIP1L, TPTE2P2, TMEM88, RP11-548H18.2, BMP2, PRR7,
GRHL1, PRICKLE4, RP11-646I6.3, LILRB5, SCN11A, SERPINA10, CXCL1, PTPRK, VCF2, CA6, RP11-453N18.1, UCHL3, BEGAIN, RP4-800G7.2, SYN1, MFSD1P1, NKD1, TMEM132A, MCEE, P4HA2, CEP112, CLEC5A, CHRNA2, RP11-102M11.1, AC002400.1,
TNNT3, NLGN3, RPS2P45, BRI3BPP1, POC1B-GALNT4, RP5-1021I20.4, STAG3L1, CCT6B, RP11-124D2.7, C20orf204, RGR, CPSF1P1, ZNF600, TMEM14EP, EIF4EP1, IRGM, CTD-3105H18.18, FMC1, COL17A1, RGPD2, PMS2P1, FAM209A, CCDC148, CRISP3, NOS2P3,
FABP2, SPATC1, IGFL4, MT-ATP6, HHLA1, DUSP13B, DDX39B, GAPDHP42, PSMC3IP, NEBL, PCDHB14, PHKA1P1, PRORSD1P, ZNF702P, DNAH10, IZUMO1, CCDC62, FGF5, TMC2, ANO7, RP11-573M3.3, PIGHP1, ANO9, ANKRD45, CTD-2006C1.13,
RAB19, H4C12, ACSS3, MTCYBP23, CACNA1I, ACBD7, SAP25, OMG, RP11-668G10.2, BMX, ESRP2, H2BC20P, ADAM3A, MT-ND4L, RP11-203L2.3, RTEL1P1, AC013474.4, IPO5P1, TAC4, PACSIN1, YES1P1, METTL21EP, CLDND2, LRRC49, KLHDC1,
STBD1, CARNS1, SPRED3, IQANK1, TLDC2, GTF2E2, SIGLEC5, RP9, TENM4, TTC24, AC090804.1, FBXW12, LAMB1, RP11-466H18.1, EPHA4, HCG4P11, GJB6, WASH5P, CACNA2D4, CNTD1, ORM1, SYNPO2L, FAM153A, GPR82, CFL1P1,
AL365181.1, TCF7L1, C10orf143, TAS2R30, TSSK4, RP11-391L3.5, CCDC183, CLCF1, ST6GALNAC2, PLEKHG6, AC073052.1, MTUS1, AP000350.6, MUC5B, NIFKP4, ASB4, C8orf58, PAX8, EFCAB12, SEC11C, DAND5, ASIC3, CRISP2, RAX2, APC2,
M1AP, CTC-435M10.3, CTD-2179L22.1, FSD2, FBXO24, ZNF415P1, RP11-234A1.1, RP11-77H9.1, AHNAK2, C1orf54, DDX11L9, RYKP1, TAS2R18P, TMEM52B, RP5-867C24.1, MICAL2, CELSR1, MTND5P2, LGALS12, TLL2, AGMAT, HAMP, RP11-454F8.2, NUCLEOLINP1, RP11-314N13.10,
HCAR3, AC012513.4, SLC19A4P, AC096921.2, CICP16, ZKSCAN7, SPDYE15, PRSS12, AVPR2, RP11-10L12.2, SMG1P2, PARVA, RP11-309L24.4, NANOG, FOXL2NB, SPACA6, AOC2, FKBP2, GPRASP1, NAT14, FAM47E, CCDC150P1, PLCG2, ZBTB12BP, SLC35E4,
TECRL, CNGB1, RP11-12J10.3, KCNAB1, RP11-927P21.5, OSMR, ABCA6, PTH2R, FAM151B, P2RY14, MRPS31P4, ECHDC2, FAM156B, GOLGA8M, RPL7P21, CNBD2, MMP19, ZFP28, ANKRD16, BEX2, ARPC3P1, RP11-159D12.5, MAGIX, TATDN1P1, FTH1P15
